# GSE155852 0 V 1 APIGENIN MOUSE

Organism: Mus musculus
Source: Enrichr library RummaGEO DrugPerturbations 2025
Set type: genes differentially expressed after treatment with a drug or compound
Resource: https://rummageo.com/

Up-regulated or higher (1215):
Abca2, Abcb6, Abcc1, Abcc4, Abhd17a, Abhd3, Abhd4, Abhd6, Abr, Abraxas1, Abtb3, Acadl, Acp1, Acp7, Acsl1, Acsl5, Actr6, Acvr1b, Adam17, Adam9, Adar, Adcy2, Adgrb2, Adgre5, Adi1,
Adipor1, Adissp, Aebp2, Afg3l2, Aftph, Agap3, Aggf1, Ago1, Ago2, Ago3, Agpat1, Agpat3, Agtrap, Ahcyl2, Ahi1, Aifm2, Akap10, Akr7a5, Aldh2, Aldoa, Alg10, Alg11, Alg13, Alkbh4, Alkbh5,
Amigo1, Ampd3, Anapc11, Angptl4, Ank, Ankhd1, Ankrd10, Ankrd11, Ankrd24, Ankrd52, Antxr2, Ap2s1, Ap3s2, Ap5b1, Ap5s1, Apex1, Aph1b, Arf6, Por, Arg2, Arhgap11a, Arhgap22, Arhgap35, Arhgef11, Arhgef12,
Arid2, Arid3a, Arl4c, Arl5c, Arl6ip1, Arrdc3, Asdurf, Asph, Atg14, Atg9a, Atm, Atp13a1, Atp1a1, Atp1b3, Atp6ap2, Atp6v0b, Atp6v0e2, Atp6v1a, Atp6v1b2, Atp8a2, Atpsckmt, Atxn1l, Atxn3, AU040320, Avl9,
B3galnt2, B4galt1, B4galt4, B4galt5, B4gat1, Bag3, Bcap29, Bcl2l1, Bcl2l11, Bdh1, Bend4, Bhlhe40, Bin3, Bltp2, Blvrb, Bnip3, Borcs8, Brca1, Brd2, Bri3bp, Bsdc1, Btn1a1, C1galt1, C2cd3, Cadps2,
Calr3, Camk1d, Camk2n1, Camk2n2, Camta2, Canx, Card14, Catsper2, Cblb, Cbr1, Cbr3, Cbx2, Cbx4, Cbx7, Ccdc107, Ccdc170, Ccdc181, Ccdc28a, Ccdc43, Ccdc77, Ccdc85b, Ccdc88a, Ccdc92, Ccl25, Ccni,
Cd14, Cd151, Cd68, Cdc34, Cdk1, Cdk20, Cdk2ap2, Cdk5r2, Cds2, Cdt1, Cebpa, Cebpb, Celf4, Celsr2, Cenpv, Cep104, Cep164, Cep170b, Cep290, Cers1, Cfap92, Cgnl1, Chchd10, Chchd4, Chchd5,
Chd1, Chd2, Chek2, Chmp1a, Chst11, Cic, Cks2, Clba1, Clcc1, Clcn2, Clcn3, Clcn7, Cldn4, Clec16a, Clip4, Cln3, Cln5, Cln6, Clptm1, Clstn1, Cmtm4, Cmtr1, Cndp2, Cnppd1, Coasy,
Col11a2, Col18a1, Col20a1, Coq10a, Coro7, Cox6b2, Cpap, Cplane1, Cpne2, Cpsf4, Cpt1a, Cracd, Creg1, Creld1, Crlf1, Csnk2a2ip, Ctsb, Ctsz, Cux1, Cyb561, Cyfip2, Cyp2r1, Cyp4v3, Cyria, Daglb,
Dand5, Dazap1, Dcaf12, Dcaf17, Dcbld1, Dctpp1, Dcun1d1, Dcun1d2, Ddit4, Ddx27, Ddx41, Dedd2, Dennd2a, Derl2, Desi1, Deup1, Dgkz, Dhrs7, Dhx37, Dis3l2, Dnai2, Dnaja3, Dnajc16, Dnajc27, Dnajc28,
Dnase2a, Dop1b, Dpp9, Dpy19l4, Dpy30, Dr1, Drgx, Dsc2, Dtnb, Dtx4, Dusp4, Dut, Dvl1, Dync1h1, Dynll2, E2f1, Eaf1, Eda2r, Edem2, Ednrb, Eftud2, Eid3, Eif4ebp2, Elmod3, Elovl4,
Elovl7, Emc1, Emc3, Emc4, Emc6, Emd, Eml2, Entpd5, Entpd6, Hlf, Epb41, Epb41l1, Epg5, Ephb6, Epop, Eqtn, Ercc1, Eri2, Erlin1, Erlin2, Ermp1, Ern1, Ero1a, Esd, Ethe1,
Etnk1, Etv1, Evc2, Ext2, Extl3, Eya3, Ezh1, Faap20, Fam120c, Fam133b, Fam13a, Fam171b, Fam199x, Fam216a, Fam234a, Fam32a, Farsb, Faxc, Fbrs, Fbrsl1, Fbxl16, Fbxl18, Fbxl5, Fbxo30, Fbxo45,
Fen1, Fgfr1, Fignl2, Fitm2, Fkbp4, Fktn, Flt4, Flvcr1, Flywch1, Fmnl3, Fnbp4, Fnip2, Fosl1, Fosl2, Foxl2, Foxo4, Fpgt, Frmd8, Frrs1, Fsaf1, Fth1, FTL, Fuca1, Furin, Fzd3,
G6pdx, Gabarapl1, Gadd45a, Galc, Galnt7, Gapdh, Gas2l3, Gatad1, Gatm, Gcfc2, Gch1, Gclc, Gclm, Gcnt4, Gdpgp1, Gfm2, Gid4, Gigyf1, Ginm1, Gla, Glce, Glrb, Glrx, Gm2a, Gna12,
Gng4, Gnl1, Gnptab, Golm1, Gon7, Got2, Gpbp1l1, Gpc1, Gphn, Gpn3, Gpr108, Gpr137, Gpr137b, Gprc5a, Grina, Gss, Gtse1, Guk1, Gsr, Gxylt1, H2az1, Hadh, Hapln4, Hapstr1, Hcst,
Hdac6, Hdhd5, Heatr5b, Heca, Hgs, Hif1an, Hinfp, Hipk1, Hipk2, Hivep1, Hmbox1, Hmg20a, Hmga1, Hmga2, Hmgb3, Hmgn1, Hmgn2, Hmox1, Homer3, Homez, Hoxa11, Hoxa7, Hoxd9, Hps4, Hpse,
Hs1bp3, Hs2st1, Hsf2, Hspa13, Hspa4l, Hspb8, Hspd1, Hsph1, Htatip2, Hyal1, Icmt, Id1, Ide, Idua, Ier3, Iffo1, Ifnar1, Ift122, Ift140, Ift46, Igf2bp2, Igsf11, Il17ra, Il17rd, Il1rap,
Il36g, Ilf2, Ilrun, Inf2, Inha, Inpp5a, Inppl1, Ints13, Ints5, Ip6k1, Ipo9, Ipp, Iqsec2, Irf1, Irf2bp2, Irf2bpl, Irgq, Itga3, Itgb3, Itpr3, Jade2, Jade3, Jmjd1c, Jmjd4, Josd1,
Kansl2, Katnb1, Kazald1, Kbtbd4, Elk1, Kcnip2, Kdm3a, Kdsr, Khnyn, KIAA0825, KIAA0930, Kics2, Kif1b, Kif3a, Kif3b, Kifc2, Klf1, Klf10, Klf9, Klhl21, Klhl28, Klhl42, Kmt2d, Knop1, Ktn1,
L2hgdh, Lama5, Lamc1, Laptm5, Layn, Lcorl, Lemd2, Leprotl1, Letmd1, Lgals3, Lgmn, Lgr6, Lhfpl2, Lin54, Litaf, Lmbr1l, Lmo1, Lnpep, Lonrf3, Loxl4, Lpcat1, Lpin1, Lpin2, Lrif1, Lrig1,
Lrp10, Lrp5, Lrp6, Lrp8, Lrrc14, Lrrc51, Lrrc58, Lrrfip2, Lsm10, Ltap1, Ltbr, Ly96, Lynx1, Lyst, M6pr, Macir, Maf1, Mafg, Bap1, Maml3, Manea, Map3k10, Map3k2, Map3k3, Map3k5,
Gck, Map4k4, Map7d2, Mapda, Mapk14, Mapk8, Marf1, Mast2, Mavs, Maz, Mbd4, Mbd5, Mboat7, Mbtd1, Mcfd2, Mcph1, Mdga1, Mdm2, Med23, Med26, Med29, Med9, Mef2d, Megf8, Mepce,
Mfap3, Mfsd1, Mfsd11, Mga, Mgat4b, Mgat5, Mgst1, Mib1, Mib2, Mief1, Mier2, Miga1, Mims1, Mink1, Mis12, Mis18a, Mknk2, Mllt1, Mllt11, Mmd, Mmp11, Mocs2, Mogs, Mphosph9, Mrpl10,
Mrpl30, Mrpl34, Mrps12, Msl1, Msl2, Msln, Mt3, Psap, Mtcl1, Mtcl2, Mtdh, Mtf1, Mtf2, Mtg2, Mthfsd, Mtnr1b, Mtx1, Muc19, Muc2, Mxi1, Mycbpap, Myo15a, Myo5a, Mzt1, N4bp2l1,
N4bp3, Naa40, Naa80, Nab2, Nabp1, Nabp2, Nacc1, Nadk2, Nap1l1, Napa, Nav1, Nbr1, Ncaph2, Nceh1, Ndc1, Ndor1, Ndrg2, Ndufa12, Nedd1, Nedd4l, Neil2, Nemp1, Neo1, Neurl1a, Nf1,
Nfatc3, Nfe2l1, Nfe2l2, Nfkbiz, Nfs1, Nhlrc3, Nicn1, Nid1, Nipa2, Nipal1, Nit1, Nit2, Nlgn2, Nol6, Nopchap1, Npc1, Npepl1, Nphp4, Nptx1, Nptxr, Nr4a2, Nrdc, Nrsn2, Nsd1, Nsd2,
Nt5dc2, Nt5e, Ntrk2, Nudt18, Nudt9, Nufip2, Nup188, Nup50, Nup62, Nxf1, Oard1, Ocel1, Odaph, Odc1, Oga, Ogfr, Ogfrl1, Ogg1, Oplah, Orai3, Ormdl2, Osbpl9, Ostm1, Otud6b, Otud7b,
Oxld1, Pabir2, Pabpc4, Paip2b, Pak1ip1, Pals2, Panx1, Paqr3, Paqr9, Parp6, Patl1, Patz1, Paxip1, Pcgf3, Pcid2, Pcnx4, Pcsk7, Pctp, Pde10a, Pde3b, Pde4d, Pde6d, Pdgfra, Pdk1, Pdpn,
Pdxk, Pex26, Pfdn6, Pfkp, Pgap2, Pgd, Pgm1, Pgpep1, Phf21a, Phf3, Phkg2, Phlda1, Phlda3, Phospho2, Piezo1, Pigh, Pigl, Pigq, Pik3ca, Pik3r4, Pikfyve, Pim2, Pip4k2c, Pkig, Pkm,
Pla2g12a, Pla2g6, Pla2g7, Plat, Plekha8, Plekhm1, Plekho1, Plin2, Plod1, Plod2, Plpp2, Plxdc1, Plxna1, Plxnd1, Pm20d2, Pnpla6, Pnrc1, Pogk, Polr1a, Polr2e, Polr2f, Polr2j, Pou6f1, Ppard, Ppdpf,
Ppib, Ppic, Ppid, Ppip5k1, Ppm1f, Ppm1h, Ppp1r11, Ppp6r1, Ppt2, Prcc, Prdx1, Prdx5, Preb, Prex1, Prkcsh, Prkg2, Prkx, Prmt5, Procr, Prpf4, Prpsap1, Prr13, Prrc2b, Prrc2c, Prrg4,
Prss16, Psen2, Pskh1, Psma5, Psma7, Psmd11, Psmd4, Psmf1, Ptbp2, Ptdss2, Ptges, Ptgr1, Ptgs2, Ptma, Ptms, Ptp4a1, Ptprn, Ptpru, Pura, Purg, Pus7, Pwp2, Pxn, Qars1, Qser1,
Qsox2, Qtrt2, R3hdm2, Rab11fip3, Rab11fip5, Rab29, Rab36, Rab5if, Rad17, Rad54l2, Ralgapa1, Ralgapa2, Ralgds, Rapgef1, Rasef, Rasgef1a, Rbck1, Rbm15, Rbm24, Rbm27, Rbm33, Rc3h1, Rcc1, Reep4, Repin1,
Retreg2, Rfk, Rfwd3, Rhbdl3, Rhobtb2, Rhoq, Rmnd5a, Rnf10, Rnf11, Rnf130, Rnf141, Rnf149, Rnf157, Rnf167, Rnf187, Rnf208, Rnf223, Ro60, Rogdi, Rpain, Rptor, Rragd, Rsph4a, Rundc1, Rundc3a,
Sack1h, Sall1, Sap30bp, Sap30l, Sash1, Saxo6, Sds, Sbf1, Sbno1, Sbno2, Scamp2, Scap, Scarb2, Sdad1, Sdf2, Sdhd, Sdr39u1, Sec14l2, Sel1l, Sema6d, Sephs2, Septin3, Serpinf2, Serpini1, Sesn2,
Setd1b, Setd7, Sf3b3, Sf3b4, Sft2d2, Sgk1, Sgpl1, Sgpp1, Sgsh, Sgsm2, Sh3bgrl2, Shank1, Shank3, Sharpin, Shc1, Shc2, Sidt2, Sik2, Sinhcaf, Sipa1l2, Sirpa, Slc11a1, Slc16a1, Slc16a14, Slc16a9,
Slc17a5, Rfc1, Slc19a2, Slc1a4, Slc22a23, Slc22a4, Slc23a2, Slc25a17, Slc25a22, Slc25a23, Slc25a28, Slc25a30, Slc25a37, Slc25a39, Slc25a44, Slc25a51, Slc26a1, Slc27a1, Slc2a1, Slc30a4, Slc35b2, Slc35e3, Slc35f6, Slc38a1, Slc38a12,
Slc39a14, Slc39a3, Slc39a8, Slc3a2, Slc40a1, Slc48a1, Slc66a1, Slc68a1, Slc6a15, Slc6a8, Slc7a11, Slc7a2, Slc7a4, Slc7a6, Slc8a3, Slc9a5, Sltm, Smcr8, Smg1, Smg5, Smim3, Smpd4, Smug1, Snapc4, Snapc5,
Snph, Snx1, Snx25, Snx29, Snx33, Snx9, Soat1, Xdh, Sox12, Spats2, Spc25, Spem1, Spen, Spint1, Spns1, Sppl2b, Sppl3, Spsb2, Spsb3, Sqor, Sqstm1, Srp9, Srxn1, Stac2, Stam,
Stard7, Stat3, Steap3, Stk11ip, Stk35, Stn1, Stom, Strada, Strn, Stx16, Stx6, Stxbp5, Suds3, Sult4a1, Sumf2, Supt4a, Susd1, Suz12, Syce1, Syn1, Syngap1, Syngr1, Syt11, Syt17, Syt9,
Tacc1, Taf15, Taf1d, Taf3, Tafa5, Tafazzin, Taldo1, Tap2, Tapbp, Tatdn2, Tbc1d20, Tbc1d24, Tbcel, Tcirg1, Tctn3, Tead4, Tecpr1, Tecta, Tent4b, Tepsin, Terf2ip, Tfe3, Tgfb1, Tgif1, Tgm3,
Thap11, Them6, Thrb, Timm29, Tkfc, Tlcd1, Tlr4, Tmbim4, Tmed4, Tmem106c, Tmem123, Tmem127, Tmem131, Tmem132b, Tmem140, Tmem170, Tmem184c, Tmem185a, Tmem19, Tmem191, Tmem201, Tmem231, Tmem268, Tmem35b, Tmem62,
Tmem63b, Tmub2, Tmx2, Tnfaip2, Tnfrsf1a, Tnfrsf1b, Tnpo1, Tnpo2, Tnrc6a, Tnrc6c, Top1, Tor1b, Tor3a, Tpbgl, Tpd52, Tpra1, Traf3, Trak1, Trak2, Trank1, Trappc10, Trim11, Trim37, Trim56, Trmt10c,
Trnp1, Trp53inp1, Trrap, Tshz1, Tspan31, Tspan4, Ttbk2, Ttc13, Ttc39b, Ttll4, Tuba1c, Tubg1, Tubgcp4, Tusc2, Tut4, Txn2, Txndc16, Txnl4a, Txnrd1, Tyk2, Ubap1, Ube2o, Ube3b, Ubl3, Ubn2,
Ubqln2, Ubr4, Uck1, Uggt1, Uhmk1, Ulk1, Uqcr11, Usf3, Usp20, Usp28, Usp30, Usp53, Usp54, Utp15, Vcpip1, Vegfa, VENTX, Vgf, Vma12, Vps13c, Vps18, Vrk3, Vsig10, Wapl, WASHC2C,
Wdr19, Wdr24, Wdr81, Whrn, Wipf2, Wipi2, Wwox, Xpc, Xpo1, Xpo6, Xpo7, Xpr1, Xrcc1, Xtbd1, Xylt1, Xylt2, Ypel3, Ypel5, Zbed3, Zbtb21, Zbtb34, Zbtb39, Zbtb40, Zbtb41, Zbtb43,
Zbtb6, Zbtb7b, Zbtb9, Zc3h10, Zc3h4, Zcchc17, Zcchc2, Zcchc24, Zcchc3, Zdhhc12, Zdhhc18, Zdhhc2, Zdhhc3, Zdhhc5, Zfand5, Zfhx2, Zfp106, Zfp142, Zfp185, Zfp281, Zfp318, Zfp346, Zfp365, Zfp516, Zfp592,
Zfp609, Zfp639, Zfp655, Zfp664, Zfp687, Zfp740, Zfp830, Zkscan17, Zmiz2, ZNF3, ZNF444, ZNF646, Zscan22, Zscan29, Zwint

Down-regulated or lower (758):
Cdc16, Marcks, Pappa, Zyx, Tln2, Erln, Kif26b, Aspn, Man1a, Nub1, Ak5, Rock2, Sorbs3, Tmed10, Scel, Tpm3, Ddx46, Fes, Mmp16, Fig4, Ptprd, Rtp4, Tmsb10, Laptm4a, Msi2,
Cmya5, Kank2, Sfr1, Slc39a10, Rspo2, Ctnna2, Col8a1, Kcnk2, Tspan18, Dpysl2, Atg4a, KIAA1217, Lum, Tmem178, App, Cemip, Nfu1, Myl6, Epha7, Msx1, Pdlim2, Htra3, Arap1, Lgals9, Cavin1,
Anxa6, Snx4, Irag1, Slc39a13, Pls3, Fbln5, Otub1, Zfpm2, Chrdl1, Tfg, Sult1a1, Ofd1, Cdh2, Lasp1, Lrrn4cl, Arhgap20, Ostn, Cmklr1, Arfgap1, Cnksr3, Trabd2b, Tuba1a, Bcat1, Cdh3, Spry1,
Pth1r, Dmpk, Myadm, Cttn, Igfbp5, Dync1i2, Gbf1, Iglon5, Hey2, Id4, Oat, Aff2, Gper1, Cyp20a1, Polr2a, Tns3, Pard3b, Dusp3, Klf6, Ccbe1, Naaladl2, Psd3, Svep1, Vat1l, Mrpl54,
Dnajc8, Col11a1, Nek7, Abracl, Pcdhb14, Tmem45a, Hmcn1, Cdc42ep3, Azin1, Rab3il1, Hsd17b7, Ywhab, Arcn1, Olfml2a, Unc13b, Sfrp1, Rab3gap1, Crabp1, Fam114a1, Nkd1, Frmd4a, Gnas, Nox4, Trim24, Gorasp2,
Tubb3, Mfap4, Tpm1, Kcnab1, Cd47, Tubb2a, Ildr2, Appl2, Relch, Nexn, Fam107b, Rabl3, Chd3, Grem2, Grb10, Epha3, Hmgcs1, Rrbp1, Sema3a, Prss35, Ccdc3, Ctps1, Ccn1, Fam13c, Erg,
Kat2b, Septin7, Sulf2, Slit3, Micu1, Nrk, Tns1, Ano3, Zfp260, Atp2b4, Samd5, Selenow, Creb3l2, Plekhh2, Arhgdib, Vgll3, Tcea1, Limch1, Capza1, Macroh2a2, Lrrc17, Hoxc8, Tmsb4x, Cct8, Ptprz1,
Slc24a3, Mtus2, Pafah1b1, Igdcc4, Csrp1, Trp53inp2, Sdc2, Atp10a, Me1, Ikbip, Tead2, Frmd6, Hnrnpa3, Sema5a, Wnt5a, Ctnnd1, Lhfpl1, Arfip1, Samhd1, Gas6, Hpgd, Adamts12, Man2a1, Eef2k, Haus7,
Gng2, Ube2l3, Rgs4, Ywhaq, S1pr3, Mmp19, Rabgap1l, B3glct, Apbb1ip, Col12a1, Fam185a, Usp15, Pcdh20, Htr1b, Lamc1, Sfrp2, Sorbs2, Pigk, Sec31a, Cd248, Epb41l2, Borcs7, Capn2, Serbp1, Capzb,
Pde1a, Akap12, Ripply3, Tmem254, Ltbp1, Kctd1, Ywhae, Lix1l, Kpnb1, S100a11, Yipf5, Ammecr1, Edar, Mest, Acta2, Dkk3, Anxa3, Dbn1, Mfap2, Phyhd1, Spag7, Rmdn2, Col6a1, Ahcyl1, Ssc5d,
Selenop, Hltf, Swap70, Dab2, Gnai2, Sulf1, Gask1b, Kcnq5, Ube2e2, Ddx1, Gfpt1, Rras2, Sncaip, Klhdc7a, Pkn1, Cdh8, Col6a2, Serf2, Actr3, Aadat, Mylk, Tmeff2, Hoxb3, Plppr1, Plcxd2,
Fxyd1, Ak3, Hdac2, Nfix, Nkd2, Klf4, Nfia, Ppia, Dnal1, Adamtsl4, Hmgb1, Ywhaz, Rigi, Sec24d, Ascc3, Add3, Zfp36l2, Prrc1, Ddx3x, Palmd, Gadd45g, Golga2, Sec62, Nsdhl, Lxn,
Cyb5r3, Maged1, Septin2, Ddx42, Exoc4, Ptn, Bmp4, Cdc42, Fmnl2, Rhoj, Myo1c, Cmpk1, Ndrg4, Susd2, Cyth3, Rsu1, Lmod1, Wsb1, S100a10, Carmil1, Lima1, Adgra2, Sptan1, Prss23, Cnn3,
Ccnd2, Map4, Amot, Irf9, Fbxl7, Ogn, Rbms1, Sorbs1, P4ha2, Pfn1, Dpy19l3, Pycr1, Lmcd1, Klhl30, Adamtsl3, Klf3, Eid1, Prkg1, Timp3, Arsi, Gpc6, Hook3, Ccdc102a, Galnt18, Fat1,
Smad2, Itgbl1, S100b, Plagl1, Hs6st2, Postn, Col1a2, Ldlr, Svil, Stxbp3, Itga11, Eprs1, Dglucy, Pcdhb15, Ncam1, Fhl1, Prickle1, Twist1, Rab21, Mbnl1, Cldn1, Mical2, Cav1, Igf1, Lgr5,
Vnn1, Pdgfrl, Npy1r, Fgfr2, Rsrc1, Fbn2, Med16, Hykk, Smtn, Nmd3, Actb, Vcl, Gucy1a1, Nuak1, Hspb6, Spats2l, Coro2b, Fahd1, Plekhg2, Anapc4, Rcan2, Islr, Lama4, Cox6a1, Ablim1,
Chmp3, Tgfb2, Col5a1, Anxa2, Fzd2, Ddb1, Zfp521, Gcat, Foxp2, Calm2, Srsf3, Cers4, Lgr4, Tnik, Sptbn1, Actn4, Papss2, Hnmt, Dnm3, Copg1, Rab30, Myo7a, Spock3, Tgfb1i1, Osbp,
Calml4, Pccb, Kifap3, Kdm5c, Tubb4a, Ranbp1, Hnrnpd, Hmgcr, Cdo1, Gucy1b1, Smad3, Cnn2, Adgrg2, Fndc1, Emp3, Rhob, Septin11, Pprc1, Top2b, Tenm4, Mef2c, Thbs1, Spon2, Gpr173, Phldb2,
Meox2, Cog1, Gulp1, Adk, Sar1a, Oxct1, Tgfbr2, Vim, Tbx15, Pspc1, Sc5d, Tspyl4, Parm1, Dpysl3, Stk17b, Ssr3, Osr2, Kctd9, Pcdh19, Sema3d, Zfp354c, Sdf4, Gca, Rcn3, Abi3bp,
Cyb5b, Mageh1, Igfbp6, Ror1, Rasgrp3, Cped1, Srpx2, Elovl6, Tceal8, Afap1, Flii, Cavin2, Pygb, Pid1, Sh3kbp1, Dkk2, Ankrd44, Fam98a, Shroom3, Ctxnd1, Lss, Dhcr7, Copa, Amotl2, Cdc42ep5,
Arhgap28, Mtss1, Farp2, Adamts10, Hhat, Morf4l2, Rbms3, Tpm4, Stat2, Anxa5, Atxn10, Rnd3, Erg28, Zfp57, Fkbp7, Tent5b, Lonp2, Thnsl2, Mrgprf, Efnb2, Asap1, Pcdhgb1, Cd9, Smarca1, Mapre2,
Emc2, St3gal5, Bgn, Lpl, Prelp, Ppp3cb, Ddx50, Capns1, Slc25a32, Mta3, Itsn1, Flrt3, Acly, Hoatz, Aoc3, Arhgef9, Galnt17, Rhoa, Kprp, Smc6, Idh2, Map4k3, Pltp, Bmper, Lmo7,
Capn6, Selenot, Sod3, Ltv1, Arhgap23, Dhcr24, Pmvk, Arhgap29, Xpot, Fabp5, Sipa1l1, Tent2, Chmp2a, Hes1, Grid2, Med14, Ccdc80, Stard4, Plk2, Plpp1, Acat1, Sltm, Ddah2, Nckap5, Cep41,
Podn, Mob4, Plcl1, Irs1, Ddah1, Cpa6, Rai14, Aldoc, Aimp2, Hcfc1r1, Rtl3, Arfgap3, Niban1, Cdkn1c, Reck, Tmtc2, Khdrbs1, Sncg, P4ha3, Rps6kb1, Col3a1, Polr2m, Apod, Far1, Map3k7cl,
Letm1, Flna, Slc26a7, Sec13, Tln1, Cand1, Mapre1, Ywhah, Lgalsl, Ccl2, Rab1a, Klf2, Dynlrb1, Map2, Scfd1, Ube2n, Tars1, Cilp, Fscn1, Adamts1, Adamts5, Ccn2, Col5a2, Cacna1g, Gpc4, Grb14,
St8sia2, Dpt, Slc1a6, Ripor2, Hacd4, Nedd9, Arl2, Cfl1, Celf2, Morf4l1, Snx7, Sarnp, Gng12, Heatr5a, Ndnf, Sqle, Septin8, Ckap4, Acss2, Cldn19, Rsrc2, Gas2, Pgm3, Rac1, Hdac9,
Kctd8, Dact3, Apoe, Col1a1, Msmo1, Mvk, Rin3, Dse, Copb2, Dlc1, Wdr43, Actn1, Olfml3, Fhl2, Arhgef25, Copz2, Itga4, Magt1, Pdgfc, Hcfc2, Cald1, Fzd7, Dennd4a, Ecm2, Agtpbp1,
Cxcl14, Rflna, Adamtsl1, Atg3, Ugcg, Galnt5, Tlr1, Chst12, Etfb, Tbc1d8b, Sparc, Adra1b, Micu2, Wls, Idi1, Synpo, Bcl11b, Taf9b, Adgrg6, Tsc22d2, Atp8b2, Creb3l1, Inhba, Dap, Ccnh,
Smarca2, Rab2a, Mrps28, Maml2, Omd, Dlg1, Orc4, Cdon, Fdps, Bicc1, Slc14a1, Ahr, Slco3a1, Isg15, Clec14a, Ehbp1, Adamts9, Atp7b, Arhgef10, Msrb3, Iars1, Chl1, Il1rn, Srsf10, Septin5,
Zfp326, Plxnc1, Zc2hc1a, Maged2, Parva, Palld, Lox, Samd9l, Cyp51, Slc14a2, Map7d1, Strn3, Lsp1, Kcnd2, Vma21, Corin, Atl3, Tgfb3, Scrn1, Ccn4, Npr3, Kras, Ryk, Sec23a, Clpx,
Mnat1, Mme, Wdr1, Anxa1, Arf4, Myh10, Egfr

Study: GSE155852
